Gene set: AB-85-YK41_1uM
Species: Homo sapiens
Database: Harmonizome dataset NIBR DRUG-seq U2OS MoA Box Gene Expression Profiles
Description: Dose=1uM, Racecadotril, Neprilysin (Enkephalinase, Neutral Endopeptidase, NEP) Inhibitors targeting MME (Novartis, 107751)
Link: https://pubchem.ncbi.nlm.nih.gov/compound/107751
Set type: drug perturbation
Association: gene-drug perturbation associations by differential expression of gene following drug perturbation
Measurement: gene expression by RNA-seq

Increased expression (340):
MT1E, POLR2L, CCDC85B, CD70, KRT17, RPS18, KRTAP2-3, MT1X, SNRPD2, PIKFYVE, CYP4F2, ATOX1, MT2A, IL18, VKORC1, CLU, CKB, ZNHIT1, CYP4F3, RPL18, SYTL3, DAD1, ELOB, TMEM205, ASMTL,
MRPL41, CALY, IFT22, SF3B5, CIAO2B, RHOF, TNFSF9, LAYN, NAA38, CSRP1, RPL28, ATP5F1D, KRT34, IER3, NAA10, BLVRB, MYL12A, GSN, TIMP1, TTC9B, COX6A1, MAPK8IP2, OXLD1, BCAS4, TUBA4A,
CITED2, EHBP1L1, GNB1L, CIB1, CDC20, SYP, TRAPPC1, CARD19, BOLA2B, RPS28, MRPL13, HMOX2, CDKN3, PCSK1N, FBXL15, RRAS, FHOD1, FRMD6, TMEM256, TGFBI, RPL36, PPM1J, PDLIM4, A1BG, MICA,
MAPT, SLC18A3, FSCN1, RPL35, CRIP2, RPL11, MRPL36, CDC37, ZNRD2, RPS5, SLC6A3, AAMDC, NANS, TRMT112, IFI30, EMD, ISG15, UBE2QL1, YIF1A, RPL38, CRYM, PCDH1, SYNGR2, TUBB2A, PPP1R35,
CLTB, CYSTM1, HBA2, C11orf86, DEF8, FXYD1, RUVBL2, SNU13, MYEOV, RPL36AL, TUFM, HLA-B, UBB, SPCS1, SLC25A21, ETHE1, PRPH2, GPX4, RPL23, KCNQ2, CBR1, SDC4, METRN, PSMD3, UBXN1,
THEM6, ZNF593, RPS10, LRRC20, OAZ1, TXNRD1, HPCAL1, MMP10, STX10, NEFL, SYNJ2, XAGE1A, CXCL8, ENKD1, PPP3CA, WDR54, PGK1, NDUFAF3, SPANXB1, PLK3, ANTKMT, SNAPC1, COTL1, TUSC2, UBL5,
UBE2L6, MAPKAPK3, MYL12B, PIH1D1, PNKD, COMMD6, LRRC73, TIMM8B, PPP1R18, JPT1, BIRC3, GLRX, UBA52, POLR2F, BABAM2, BSG, TNS4, AVPI1, NTHL1, ATP6V0B, NUDT22, SHD, CREB3L4, TMEM160, PGP,
PSMB9, ACOT7, PCMT1, RABAC1, ANXA6, S100A6, UQCC3, LSM10, ATP5MC3, C11orf24, PINK1, FOXD1, STUB1, TRAP1, ATP6V0D1, HES7, DRAP1, LGALS3, C19orf53, PTRH1, CRTAC1, MRPL40, RND3, REEP6, YIF1B,
NFKBIE, SELENOM, RSL24D1, RHOC, PFDN1, EIF3I, FAM89B, EBNA1BP2, MAPK8IP1, IL6R, PRDX5, MSRB1, CISD1, UQCRH, DCTN3, GNB2, INTS11, TIMMDC1, UQCR11, RPS15, TMEM179B, MDH2, GPS1, TMA7, CRLF1,
COX6B1, PITPNM1, FAM229B, GAST, UPP1, TXNL4A, SYNGR1, SSC4D, RNASEK, FXYD7, SNCB, SLC25A39, NCAM1, FASTKD4, ATP5PF, EXOSC4, ENO2, PLAUR, SLC33A2, CDA, DNAAF2, HS1BP3, KCNH7, SHC1, RPL19,
TAGLN3, MYL6, AURKAIP1, OBSL1, RBFOX1, CCL20, BAD, LOC112694756, MTURN, UNC13A, IFT43, NTMT1, LHFPL3, EEF1D, POP7, PAQR4, WWC1, COMMD3, RPS26, KDM1A, RPS16, BUD23, ZNHIT2, TGFA, RPA3,
E4F1, DCBLD2, SLPI, LBHD1, RUVBL1, GALK1, MRPS34, PHOSPHO1, DYNLT3, POLR2I, GAMT, DUSP12, B3GAT3, TMEM134, RIIAD1, TGM2, HBEGF, DNAJB2, HTR3A, DHRS7B, IMPA2, DFFA, PAXX, MT3, RPL37,
SYN1, AKR1B1, RPLP2, NECTIN2, TCEA2, LRRC38, MDH1, GCAT, SOD2, CISD3, GDAP1L1, HSPA1A, MMACHC, IGFL1, NDUFA3, CAMK2N1, EDF1, GUK1, S100A4, CFAP300, NDUFB10, ARID5A, ARL14EPL, EGFL7, PTH2,
SDF2L1, TSEN34, POLR2H, IL32, BTBD17, DYNLT1, TAC4, LUM, ZNF90, ETV4, GPAA1, PRDX1, MYL2, CD9, REX1BD

Decreased expression (418):
SERPINH1, AP1M2, SLC12A7, ADI1, PMF1-BGLAP, HDGF, TYMS, SUMO2, TPM1, FSTL1, CENPM, KRT75, CLPTM1L, GSDMD, STMN1, TUBA1B, SMARCB1, TUBB, KLK6, LSM7, C12orf57, TAX1BP3, MFAP2, CCDC80, C1orf53,
EIF4G2, SCARA3, PCLO, MEPCE, ANXA8L1, GTF3C6, CTSC, TNNT2, MOV10, TRIP6, MTHFD2, FUCA2, CDK4, PCBD1, TRPM2, EDN2, NUPR1, CAMK1, ZNF428, TGFB1I1, DTYMK, S100A2, HNRNPC, IRAK1, RNASEH1,
SDC2, HAPLN1, ANAPC16, KCNMA1, MAGED1, PLP2, CDK2AP1, CXCL14, HIGD2A, TFDP1, GNAS, RAN, ABCB9, MAB21L4, SPINDOC, PARVA, LTBP3, TIMCC, PDLIM1, DNLZ, ANP32B, PHF19, GPC1, CHD3, RBM3,
SEPHS1, RABL3, COMMD7, BIRC5, LOXL1, CALM2, COL1A1, RHNO1, KPNB1, SHISA5, CSDE1, PKN3, GLS2, RRM2, BID, DDIT4, COMT, PCLAF, NEK6, EDIL3, TAGLN, ID3, VPS35L, DNAJA1, BCL2L13,
MDK, LYRM4, USP5, COMMD4, MED24, SOAT2, TP73, SCX, SMG9, CDK5RAP2, RAB43, MARCKSL1, NDUFB2, REPIN1, RGS12, C6orf15, MCM5, ERG28, SRSF2, FAM219B, FOXF2, PTRHD1, RHOBTB3, SMIM29, AXL,
KEAP1, SRSF3, HINT1, SUN3, NUCKS1, UNC13D, GTSE1, TMPRSS4, RAB34, FKBP9, TMEM200C, HSP90AB1, NDUFC1, PAF1, NREP, POLE4, KCTD15, CPNE2, WNT11, EEF1A1, USP22, RBX1, FAM111A, PSMB5, MORF4L1,
CAPNS1, TXNRD2, DIS3L, SYTL1, COL16A1, CAVIN1, TTF2, UQCC2, PHPT1, HAX1, PDLIM2, HOXC11, FASN, ZXDB, MTHFD1L, PFN1, RBM14-RBM4, DNAJC8, MMP2, IDH3B, CHURC1-FNTB, ARFGAP2, BOD1, EMP3, PTBP1,
KTN1, WNT5B, SPARC, HMBOX1, YWHAH, DNAJC9, SDC1, SGCB, YBX1, PIMREG, HERPUD1, PCOLCE, AEBP1, TMSB4X, C5orf46, CRTAP, NME6, POMT1, RCC1L, EMC10, MBOAT7, MED16, PRPF8, KHDRBS1, CDCA5,
PLPP3, ACKR3, TPGS2, MICALL1, CKAP4, PCBP2, PEA15, ASPSCR1, SCRN1, RBM39, EIF1, MRPS7, PEF1, LMAN2, CENPF, ADGRG1, YWHAQ, ZC3H11A, TARBP2, SHISA9, FOXRED2, NCF2, SNRPC, DPEP3, LAMA5,
PIEZO1, GUCD1, SRSF6, SOX17, PIF1, DPF2, GSTZ1, PHGDH, IFITM3, CDKN2C, MPDU1, SSRP1, DELE1, PSMC3, ALDH16A1, SYNPO, MSI2, UBE2C, ALPL, LOC102724023, DMAC2, SFPQ, EVA1A, ZBED5, C22orf39,
RBM8A, STX5, ITSN2, TERF2IP, NCKAP5L, HJURP, RCOR3, HSPB1, CNN3, RELA, NPM1, EFNA1, CEBPB, KAT5, IVD, MARVELD1, C8orf82, UBE2Z, QPRT, VOPP1, DENND4B, NUMA1, FAM222B, DNAJC5, NDEL1,
LRIG1, NPPC, PGM1, DYSF, MED12, GPC4, PBRM1, YWHAE, ARMCX2, DNAJB12, MAP3K20, NUDT14, SERPINB8, RCN1, TCF25, AP2B1, DYNLL1, RARG, TRIM5, TMED1, PKP4, HMGN2, LSM6, NPPB, YJU2,
TUBGCP3, CAPN2, MAPK1IP1L, BRK1, WDR13, PEMT, RBBP4, MRPS15, UFC1, ARPC1B, FOXM1, SARDH, RNF103-CHMP3, ESPL1, ASXL1, NUDT16L1, RBM10, TOMM22, CHRAC1, PHF5A, NUDT15, STAU2, NR2F2, ARHGEF40, CENPO,
MN1, MAN2A2, TNS1, FDFT1, RCC2, RAB8A, SMYD5, RAB40C, IGFBP5, HMGB2, CCDC102A, HDGFL3, PTOV1, TXNDC5, KRT14, SOX18, LRRN2, MAGEA8, NRG1, PLEKHJ1, SLC7A11, BEX3, SF3B3, MSRA, AJUBA,
CBX2, ETV6, RBP1, PHIP, PRKRA, CDC42, BTN2A1, HSPA8, DSN1, GKN1, HNRNPD, STRN, CDCA8, LUC7L3, BNC2, SZRD1, MTG1, MAT2A, YIPF4, TMEM94, YLPM1, SAFB, LIMCH1, KIF4A, GID8,
ANKRD2, DOCK2, C1orf198, LCTL, RIN1, VAMP8, CREBBP, PTMA, SUV39H1, TMEM97, UBTF, GAS2L3, ERFE, CD151, EPB41L3, HOMER3, FTH1, PITPNM2, GPRASP2, AURKA, PCCB, SRI, SMG1, TAF6, MCM7,
BIRC7, NCSTN, ATXN2L, SENP6, HNRNPK, TNIP2, CDKN1B, S100PBP, GOLPH3L, GPR87, SLC25A3, MBNL1, TLE5, CNPY3, MEA1, P3H3, ZNF395, FAXC
